DENND1C
Homo sapiens, CM4AI KOLF21J CRISPRi Gene Perturbation Atlas, Harmonizome

Up-regulated genes (237):
VCX3B, HTR6, MAB21L1, HSPB7, DAO, JADE3, PDGFRA, ALOX15B, PIGZ, RRAD, ORM1, TEAD2, PPIF, HCAR1, TMEM86A, TNR, LCORL, DERPC, NCKAP5, SLC17A3, TMEM176B, EPN2, TGFBR3L, GFI1B, FLYWCH1,
SERPINA11, RAB7B, CYP2E1, NCMAP, HLA-DOB, MYH3, TM4SF1, GYPB, ESYT2, CYSLTR1, EXTL3, EPHX1, BACE1, GPBAR1, COL6A3, TMEM101, SLC10A5, GLOD5, C3AR1, PRMT2, DNAAF1, ATP5MGL, CXCL14, TMEM238L, BRCC3,
TGFB3, CGAS, HES2, OR1C1, C1GALT1C1L, RERGL, CDC42BPG, ASPG, BMP3, SLC22A11, NTRK2, VAX2, ADAMTS15, FN3K, FAM177B, LOC124909439, KCNE1, ZNF596, MRGPRX3, FOXC2, JCHAIN, DNAJC28, CDHR2, ENPP7, CTSW,
EIF4E1B, LRRIQ3, OSBPL8, POLR1H, CMPK2, PLEKHO2, ZNF728, DNAAF5, ANGPTL8, LOC124900192, WEE2, FADS6, KRTAP5-9, ZNF561, ABCC3, FSCN2, ENTPD2, MAP3K19, TRIL, SFMBT1, HAVCR1, GCSAML, ADRA1B, WNT10B, FNTA,
GULP1, SMIM43, SNTB2, CHRM4, ATOH1, GABRB1, CD96, OTOP2, TNFSF15, CALHM2, TMEM121, FAM193B, DNAJC2, IL17B, CFB, SCFD1, IRX1, ADGRG7, CCN6, LST1, PAX7, PPFIA1, CALHM5, WFDC9, RPA4,
SPAG8, WT1, EQTN, ERICH3, TBX10, SPSB2, SLC39A5, TACR2, TFEC, THTPA, ROBO4, RBMXL2, CYP4A11, NIPBL, NUPR1, LEP, TMEM201, LRRC14B, CCDC197, TMEM86B, ITIH4, RPL7L1, GLE1, CIMAP1D, PTGS1,
CEACAM6, COX7A1, CFAP20DC, MS4A13, FAM81B, UFM1, KCNRG, TMPRSS5, NHEJ1, BRF1, PADI6, RAB40A, FAM135B, NHLRC4, TPPP, TNFRSF10A, ABCG5, HSD17B2, CDC42SE2, SRD5A2, MILR1, ZNF98, TFR2, HOXD11, GRM6,
PCDHGA3, TP53BP2, TEX29, LOXHD1, CLRN2, WDFY4, SOAT2, OCSTAMP, CCR8, PFDN2, VEZT, LHFPL7, UGT1A9, ARL14EPL, PNPLA1, CFAP206, TPTE, PCDHA2, BLVRA, CPEB4, C9orf50, HSD17B13, HES3, PFN4, TMEM235,
C1QTNF9, NMUR2, CX3CL1, CRABP2, VSIG10, FAM227B, SLC40A1, CDK20, C1S, CUTC, PRDM13, SPACA7, MAK16, ELOVL3, NOTCH2NLB, TMEM132E, BCL2L10, PRR29, SMIM40, MBOAT4, FAM53B, SLITRK3, MSLN, HIGD1C, SPATA9,
STXBP3, PRG4, CBLN3, TNFRSF14, KRT17, XCR1, ACP3, SPINK4, PLA2G4E, ASTL, RAET1G, KCNJ1
